MCF7 TMP195 1ΜM 24H
Homo sapiens, Enrichr library Sciplex Drug Perturbation Signatures 2025

Set type: genes differentially expressed after treatment with a drug or compound
Resource: https://jaspar.elixir.no/

Up-regulated or higher (499):
ABCA12, ABCC1, ABL1, ABL2, ABTB2, ACAP2, ACBD3, ACBD6, ACTG1, ADAM17, ADAR, AGAP1, AGO2, AGPAT3, ANAPC11, ANAPC5, ANKFY1, ANKIB1, ANKRD50, ANKS1A, AP1M2, AP2M1, APP, APPBP2, AREG,
ARF1, ARID1A, ARID2, ARIH1, ARL6IP1, ATAD2, ATP11C, ATP2A3, ATP2B1, ATP5MJ, ATP9A, B3GALNT2, BACE1, BAG1, BAZ1A, BCAS2, BDP1, BICD1, BMERB1, BMPR2, BNIP2, BPTF, BTBD9, CACNA1D, CADPS2,
CALCR, CALM1, CAMSAP1, CAMSAP2, CAP1, CAPZB, CCDC170, CCDC186, CCND1, CCNI, CCNK, CCT5, CD24, CDC42EP4, CDV3, CENPB, CENPK, CEP290, CEP350, CEP83, CES2, CHD4, CHD7, CHN1, CHPF,
CLIP1, CLTC, CMBL, CMIP, CMSS1, CMYA5, CNOT10, COA1, COG5, COMMD1, COPG1, COX5A, COX6B1, CRABP2, CREB1, CSDE1, CSE1L, CSNK1G2, CSNK2A2, CTBP2, CTCF, CTNNA1, CTNND2, CXXC5, CYP1B1,
DCAF7, DCLK1, DDHD1, DEAF1, DENND4A, DHRS7B, DHX32, DIAPH3, DLG5, DNAJC5, DNMT3A, DPYD, DSPP, ECE1, ECPAS, EEF1A2, EEF2, EEIG2, EID1, EIF2AK1, EIF4B, EIF4G1, ELOVL5, ELOVL6, ENAH,
ENPP1, ENTPD5, EPS15, ERBB4, ERBIN, ERC2, EXOC4, EXOC5, EXPH5, FAM91A1, FERMT2, FGF13, FLNA, FMN1, FNDC3B, FOXP1, FRK, FRYL, FTH1, FTL, FUT8, G2E3, GAPDH, GART, GFOD2,
GFRA1, GNAQ, GNAS, GNPTAB, GOLPH3L, GPATCH2, GRB2, GREB1, GTF2A2, GTF2I, H1-10, H2AZ1, H3-3B, HDAC1, HELLS, HIBADH, HIF1A, HIP1, HIVEP1, HLTF, HMMR, HNRNPC, HNRNPH1, HNRNPU, HOMER2,
HP1BP3, HS3ST5, HSBP1, HSP90AB1, HSPB1, IFI27, IGF1R, IGFBP5, IGSF1, IMMP2L, INPP4B, INTS6, IPMK, IPO4, IRS1, ISG20, ITPR2, ITPRID2, ITPRIP, KANK2, KAT6A, KIAA1191, KIF1B, KLHL36, KPNA2,
KPNA6, KRIT1, KRT19, KTN1, LARGE1, LCOR, LRIF1, LRRC47, LSR, LYRM2, MACC1, MACF1, MAP3K20, MAP3K7, MAP4K3, MAPKAPK2, MAPT, MARK2, MAST4, MB21D2, MBNL1, MDM2, MECP2, MED12, METTL15,
MGAT5, MGLL, MGRN1, MIA3, MICU1, MIER1, MIPOL1, MLLT3, MLXIP, MORF4L2, MRPL13, MSI2, MTHFD1L, MTMR14, MUSK, MYL12A, MYL6, MYO10, MYO1D, MYO1E, MYO5C, MYO9A, MYO9B, MYOF, N4BP3,
NAA50, NAALADL2, NAV2, NBAS, NCKAP5, NCOA3, NCOA6, NDUFV3, NECTIN2, NFAT5, NFATC2, NFE2L2, NFIB, NIBAN2, NIN, NOLC1, NR1D2, NRDE2, NRP1, NSD1, NUCKS1, NVL, OGA, OSBP, OSBPL10,
OTUD7B, PABPC1, PACSIN2, PAFAH1B1, PARK7, PCNX2, PDAP1, PEX14, PFDN4, PFKFB3, PFN1, PHB1, PIK3C2A, PITPNC1, PITRM1, PKN2, PKNOX1, PLCB1, PNPLA7, PNPT1, POLR1B, POLR2B, POLR3H, POTEF, PPDPF,
PPFIA1, PPM1D, PPM1E, PPP1CC, PPP1R7, PRDX1, PRKDC, PRKRIP1, PRPF40A, PSMA1, PSMB1, PSMD14, PSMD2, PTGR1, PTPRA, PTPRE, PUS7, QPRT, RAB3IP, RACK1, RAP2C, RBFOX2, RBMX, RC3H1, RDX,
RGS6, RHOB, RHPN2, RIC1, RLF, RNASE12, RNF19A, ROBO1, RORA, RPL10A, RPL13A, RPL15, RPL30, RPL31, RPL32, RPL35A, RPL37A, RPL5, RPL7A, RPL7L1, RPLP0, RPS12, RPS13, RPS17, RPS2,
RPS25, RPS3, RPS6, RPS6KA3, RPS6KB1, RPS6KC1, RPS8, RSBN1L, RSL24D1, RTF1, RUNDC1, SAP130, SAR1B, SARS2, SASH1, SATB2, SCAI, SCAP, SCFD2, SCLT1, SDK1, SEC11A, SEMA3C, SEPTIN9, SERBP1,
SERINC5, SERP1, SERPINA3, SET, SETD5, SH3BGRL, SH3GLB2, SHQ1, SIL1, SIPA1L2, SKIC3, SKP1, SLC25A42, SLC35E1, SLC35F5, SLC39A11, SLC41A1, SLC6A14, SLC7A2, SLC7A5, SLC9A7, SMARCA4, SMC1A, SMCHD1, SMG7,
SMIM44, SMURF2, SMYD3, SNAP29, SOBP, SOS2, SOX4, SPAG9, SPATS2L, SPDEF, SPOP, SSH2, SSR1, SSR3, STAM, STAU1, STK10, STK38, STX8, SUN1, SURF4, SVIL, SYNJ2, SYT10, SYTL2,
TAOK1, TATDN1, TBC1D1, TBL1XR1, TCF12, THADA, THRAP3, THSD4, TIAM1, TLE3, TMBIM6, TMED10, TMEM161A, TMEM167A, TNFRSF21, TNKS2, TNPO1, TOP2A, TPD52L2, TPT1, TRIM28, TRIM37, TRIR, TSC22D2, TSEN2,
TSPAN13, TTC1, TTC3, TTI1, TTPAL, TUBD1, TXNIP, UBB, UBE2G2, UBE2N, UBE2Z, UBL4A, UBR4, UBR5, UBTD2, UCP2, ULK1, UQCRQ, USP1, USP13, USP32, USP36, USP42, UTP20, VGLL4,
VPS13C, VPS35, VPS45, WASF2, WASL, WDR89, WWTR1, XIAP, XRCC6, ZBTB20, ZCCHC14, ZCCHC7, ZDHHC7, ZFP36L2, ZFR, ZHX3, ZNF121, ZNF148, ZNF217, ZNF292, ZNF710, ZNF791, ZYG11B, ZYX

Down-regulated or lower (499):
ABAT, ABCA2, ABHD17C, ACIN1, ACTR2, ACTR3, ADAM10, ADAMTS19, ADARB1, ADCY1, ADD1, ADGRV1, AGAP3, AGO3, AGR2, AK1, ALCAM, ALG8, ANAPC1, ANKMY1, ANKS1B, ANLN, ANP32B, AP1G1, APBB2,
ARFGEF1, ARHGAP11B, ARHGEF10L, ARHGEF12, ARL15, ARPP19, ASAP1, ASH1L, ATE1, ATIC, ATP11A, ATP6AP1, ATP8B1, ATXN7L1, BAZ2B, BBLN, BCAS3, BICDL1, BMP7, BRCA2, BRD3, BRIP1, BRMS1L, BRWD1, BSG,
BTRC, CA12, CACUL1, CALR, CANX, CCAR1, CCDC93, CCSER1, CDC27, CDC42BPA, CDC73, CDH15, CDK13, CELF1, CELSR2, CEMIP2, CENPP, CHCHD3, CHD6, CHLSN, CKAP5, CLASP1, CLDN3, CLEC16A, CLTA,
CNOT4, CNST, COMT, CORO1B, CPSF4, CPT1A, CRACD, CRADD, CRYBG1, CST3, CTNND1, CTSA, CTSD, CUL5, CYRIB, DAAM1, DCAF6, DCPH1, DCTN4, DDI2, DDOST, DEGS2, DENND4C, DGKH, DHCR24,
DHTKD1, DIAPH2, DICER1, DIP2A, DLC1, DLG1, DLGAP3, DNA2, DNAJB6, DST, DYM, DYNC1H1, EAPP, ECHDC2, EDF1, EHBP1, EIF5B, ELAPOR1, ELOF1, ELP2, ELP4, EMC3, EMP2, ENO1, EPB41L1,
EPB41L5, EPC1, EPHA4, ERC1, ERCC3, ERGIC1, ERGIC3, ESR1, ESRP1, ETF1, EVL, EXOC6B, EXT1, FAM168A, FANCI, FARP2, FARS2, FBL, FBXL17, FBXL18, FBXO11, FDFT1, FDPS, FER, FGFR1,
FHIT, FIGN, FLII, FNBP1, FOXA1, FOXK1, FOXRED2, FREM2, FZR1, GALNT6, GAN, GAPVD1, GATA3, GATAD2A, GATAD2B, GDI2, GLCCI1, GLUL, GNA14, GOLGB1, GPATCH8, GPC6, GPD2, GPHN, GREB1L,
GRHL2, GYS1, HACD3, HDAC2, HDAC8, HDLBP, HECTD4, HELZ, HERC2, HERC4, HNRNPA2B1, HNRNPR, HRNR, HS3ST3A1, HS6ST3, IFI6, IGFBP2, INHBB, INSIG1, INVS, IPO9, IQGAP1, ITGB1, JARID2, KAT6B,
KDM2A, KDM5B, KIAA0825, KIAA1671, KIF20B, KMT2C, KMT5B, KRT18, KSR2, KYNU, LAPTM4A, LARP4B, LCMT1, LCORL, LDLR, LDLRAD4, LGALS12, LGALS3BP, LIMK2, LIN52, LMAN2, LMX1B, LNPEP, LRP10, LRP1B,
LRR1, LTBP1, LUZP1, LYPD6B, LYPLA1, MACROD2, MAGED2, MAGI3, MAN2B1, MAP7, MASTL, MAVS, MAX, MAZ, MBD5, MBOAT7, MBTD1, MEAK7, MECOM, MED13L, MELK, METAP2, MGP, MIS18BP1, MLF2,
MMS22L, MPP2, MPP7, MROH1, MTA3, MTCL2, MTRFR, MYH14, MYH9, MZT2B, N4BP2L2, NAA15, NBEA, NBPF15, NBPF19, NCAM2, NCOA2, NECAB1, NEDD4, NEO1, NF1, NF2, NFATC2IP, NFX1, NHP2,
NHSL1, NLK, NPAS3, NPLOC4, NPNT, NR2C2, NRCAM, NRF1, NRG3, NSD2, NSMCE2, NSUN4, NT5C3A, NTN1, NUCB1, NUCB2, PA2G4, PACS1, PACS2, PALLD, PARD3, PARD3B, PARD6B, PAWR, PBX3,
PCNT, PDIA3, PDIA6, PDS5A, PDSS2, PEAK1, PGRMC1, PIBF1, PIEZO1, PIGT, PIP4K2A, PKM, PMEPA1, POLE2, PPIB, PPM1A, PPM1H, PPP1R12A, PPP6R2, PRAG1, PREX1, PRKCI, PRLR, PRRC2B, PSEN1,
PSMD6, PSME4, PSPC1, PTGES2, PTMS, PTPN11, PTPN2, PTPRF, PTPRG, PTPRK, PUM1, PUM2, QKI, R3HDM2, RAB10, RAB11FIP3, RABGAP1, RABGAP1L, RAD18, RAD51B, RAD9A, RALGAPA1, RANBP9, RASA2, RASSF8,
RB1CC1, RBBP6, RBL2, RBM28, RBM39, RBM4, RERE, RFWD3, RHEB, RNF216, RNF43, RPH3AL, RPL11, RPLP1, RPLP2, RPN1, RPRD2, RPS11, RPS4X, RPS6KA5, RPS9, RPTOR, RTN3, RTN4RL1, SACK1H,
SCAMP2, SCAPER, SDHA, SEC63, SETD1B, SEZ6L2, SFMBT2, SFTPA2, SFXN2, SIK3, SIPA1L1, SKA2, SLC12A2, SLC1A5, SLC24A3, SLC25A25, SLC2A10, SLC38A1, SLC43A2, SLC44A2, SMARCC2, SND1, SNF8, SNRNP200, SNX1,
SON, SOS1, SPG7, SPPL2A, SPTAN1, SPTSSB, SQSTM1, SRP54, SRPK1, SRPK2, SRRM1, ST8SIA6, STARD13, STAT3, STC2, STOX2, STRN3, STXBP1, SULF2, SUMF1, SUPT20H, SYNE2, TAC4, TACC1, TANC2,
TARS3, TBC1D5, TBC1D9, TCEA1, TENM3, TEX2, TFF1, THOC7, THRB, TLE1, TMED3, TMED8, TMEM150C, TMEM164, TMEM165, TMEM178B, TMEM223, TMEM64, TMPO, TMPRSS4, TMSB10, TMTC2, TNK2, TNRC18, TOB2,
TOM1L2, TONSL, TOP3A, TPM1, TPM3, TPR, TRAPPC8, TRIM33, TRIM56, TRIO, TSC22D1, TTC6, TTL, UACA, UBAC2, UBAP1, UBAP2, UBE3A, UBR2, UBR3, UGDH, ULK2, UNC45A, UNK, USP34,
USP47, VAPA, VDAC2, VHL, VMP1, VSIG10, WASHC5, WWC1, WWOX, XBP1, YLPM1, YY1, ZC3H14, ZDHHC20, ZFAND3, ZHX2, ZMYND11, ZMYND8, ZNF251, ZNF609, ZNF804B, ZSWIM6, ZXDC, ZZZ3
